# GJC2

Organism: Homo sapiens
Source: Harmonizome dataset LINCS L1000 CMAP CRISPR Knockout Consensus Signatures
Set type: gene perturbation
Association: gene-gene associations by differential expression of gene A following perturbation of gene B
Measurement: gene expression by L1000 assay

gap junction protein, gamma 2, 47kDa. This gene encodes a gap junction protein. Gap junction proteins are members of a large family of homologous connexins and comprise 4 transmembrane, 2 extracellular, and 3 cytoplasmic domains. This gene plays a key role in central myelination and is involved in peripheral myelination in humans. Defects in this gene are the cause of autosomal recessive Pelizaeus-Merzbacher-like disease-1. [provided by RefSeq, Jul 2008] (NCBI Entrez Gene Database, 57165)

Increased expression (250):
MAP7, CHP1, SNAP25, CHGB, CA2, PRKACB, LGALS13, CXCL14, SLC26A2, CEACAM5, DIPK1A, GNAS, TPD52, STMN2, CLCA4, SCGB2A1, PCSK1, DNAJC12, SPON1, RETREG1, GPR37, ADAM28, ISG20, TXNDC9, UGT2B17,
ABLIM1, KRT20, RGCC, TOX3, HSPA2, PTP4A1, PPA1, GRIA2, HPGD, CLCA1, FAR2, CCNG1, RHOBTB3, MUC2, PIGR, SERPINI1, APLP1, MARCKS, ESRP1, MMP11, AQP3, FABP1, DACH1, CEACAM1, SCARB2,
CARMIL1, CHGA, MMP10, EMX2, LUM, IFITM1, AGT, ZG16, CRIP1, NPR3, SLC39A8, TUBB2A, VAMP8, HSD11B2, DNMT3B, UGP2, ADD3, CEBPA, ZKSCAN1, NDFIP1, LIMA1, PBX3, SPINK4, BASP1, EHF,
PDCD4, SLC44A4, EFHD1, PTPRD, MS4A12, RUBCNL, ECM1, SPINK1, THBS1, PCLO, PELI1, SLC2A5, GCG, ASRGL1, MAP2K6, DSC2, ACE2, SI, CALML4, EGLN3, PTBP3, MYB, PTGER4, GJA1, DCTN4,
KLF4, CEACAM7, CA4, ADM, PCK1, WASHC4, SLC26A3, PCSK6, TPPP3, CXCL1, NEDD9, TDP2, DCLK1, EPB41L3, NREP, LOX, TNFAIP3, S100A10, PAK1, RET, BLMH, SEZ6L2, PROM1, CRYM, TRIM14,
ADCY1, RSAD2, NEBL, TMPRSS2, EXPH5, IL6R, SCD, NFASC, SPINK2, CPB1, PMP22, ZNF652, ENPP2, YWHAH, ATP8B4, GPA33, CEACAM6, SCAMP1, RPS6KA5, ACTA2, ADH1C, PRR7, EPB41L4B, CCN2, LRP2,
TAF9B, EXOC5, PGAP4, PRUNE2, S100A7, WIPI1, YIPF5, ACOT13, GCNT3, CDK5R1, PCYOX1, RMND1, SRP72, ZDHHC11, GABRB3, ZNF395, SLC27A2, H2BC9, LRRN3, SYT1, CLNS1A, ASPN, TMEM144, COL3A1, SCNN1A,
SPAG1, GPM6A, NNMT, EIF2S3, NAT1, CPE, DIRAS2, TUBA1A, CCL14, ACTB, NEFM, CFAP20, DNAJC6, CNOT8, CTSV, HCRTR1, PHACTR2, TNFSF10, FZD5, LRRC19, GRAMD2B, ZFP36L2, AQP8, LANCL1, H2BC5,
TRAF5, SOSTDC1, VIM, FOXC1, PTGER2, CHMP1B, CEP43, UGT2B15, NCALD, VLDLR, FGF9, GATC, SWAP70, LXN, FAM171A1, GMFB, YWHAZ, EFHC1, LGALS1, KLK6, C21orf91, TDO2, ERAP2, OXA1L, BTG1,
ZIC1, SSR3, ZNF165, CHRNA5, SPAG6, FNDC3B, INSM1, WFDC1, GUCA2A, NSG2, EAF2, PDZK1, ELANE, TENT5A, SRSF6, FNBP1, EDN3, PRAME, CYTIP, LETMD1, LEFTY1, HILPDA, MRPL42, ATP6V1A, RNFT1

Decreased expression (248):
RPS4Y1 LTF S100A8 CYP1B1 MDK S100A9 G0S2 FCGR3B ALOX5 PRF1 PLBD1 PDLIM4 NIBAN1 HMGCS1 PLCB1 MYBPC1 CCL18 DHRS2 FGG FPR1 BLTP2 COMT CAV2 SLIT2 TACSTD2
ADIRF LYZ CST3 RAMP1 C7 NHS TRIB2 TYROBP PLXNA1 KIF2C DKK1 EFEMP1 DENND2D FGR ALDH1A2 KRT15 MAGEA3 AMIGO2 NCF2 TGFBI GZMH TNFAIP2 TGFBR2 FCGR2B XCL1
ALDH1A3 GZMA DIRAS3 C5AR1 GZMB FCGRT TNS3 C1QB FHL1 KRT7 CSRP1 CD163 PCNA TGM2 PTGS2 CAV1 PKP1 G6PD PFN2 LTBP2 HSPB7 CHST15 RXRA GMPR JUP
F13A1 CEBPB ALAS2 CLEC7A CCL4 MS4A4A VEGFC CYRIA RGL1 MAFB VSIG4 NOTCH3 KRT13 LDOC1 CFI GPR137B GZMK DES TFPI PTPRE CYBB GNLY ITGA3 DSP PLOD2
CSF3R STEAP1 IL7R PLXNB2 EPHX1 LY96 GLS SLC75A1 MET PCP4 CLIC2 COX7A1 EIF1AY ARMCX2 IL2RB GPX3 VEGFA ITGAM LYVE1 KRT17 P4HTM MEIS2 CHRDL1 CCL5 CCN3
CD86 LAMB2 NOTCH2NLA CHI3L1 VCAM1 CDCA4 RIN2 CHMP4A ITM2A FCER1G TNS1 ABHD6 LPCAT1 FCN1 CSF2RB SETBP1 FLOT2 TP63 PACSIN3 AGRN MS4A6A THBS4 LRP1 DVL1 ZBTB20
ZFP36L1 STC2 ALDH4A1 PXDN EGR2 TIMM17B AHSP NKG7 PCDH17 KCTD12 PPP1R13B LBH ANXA3 FGFR3 ANXA10 ABCC4 SOAT1 FAT1 CTNNAL1 HBD ZNF593 SNRPB C4BPA WWC3 ABCC3
JAG2 PLEKHO1 HMGB2 CYP4B1 MYL2 ATP1A1 SYNM KLRD1 KLF2 MNDA LILRB2 STAB1 CXCL9 IFI30 CHST3 GNG10 IGSF6 DDRGK1 ADISSP ARID4A INTS1 TLR4 FLNA NES MN1
NKX3-1 VPREB1 GABRE RELN SERPINA1 ACKR1 AQP9 SYT11 KIF18B MT1H TLR2 JCAD CLEC10A KLRK1 NAMPT NBEAL2 MGP DBN1 C1QA IFT20 ADAM9 SDC3 PTP4A3 CTDSPL CD8A
GTF2IRD1 EMILIN1 FPGS BCL2A1 EPAS1 DPYD BCL2L1 ATP8B1 HMBS HCK TPD52L2 ACP3 ARPP19 MELK PGC SPR CLEC4A ZFC3H1 SLC7A5 KLK3 SLC11A1 PHLDA3 LEPR

Link: https://ncbi.nlm.nih.gov/gene/57165
